# BRD-K92571446_WZ-3105_MDAMB231_24_h_3.33_um

Organism: Homo sapiens
Source: Harmonizome dataset LINCS L1000 CMAP Signatures of Differentially Expressed Genes for Small Molecules
Set type: small molecule perturbation
Association: gene-small molecule associations by differential expression of gene following small molecule perturbation
Measurement: gene expression by L1000 assay

Increased expression (94):
- STC2 (stanniocalcin 2)
- TWIST1 (twist family bHLH transcription factor 1)
- SELENOP (selenoprotein P)
- BEX1 (brain expressed X-linked 1)
- SERPING1 (serpin family G member 1)
- IGHM (immunoglobulin heavy constant mu)
- CTSZ (cathepsin Z)
- MAF (MAF bZIP transcription factor)
- PLBD1 (phospholipase B domain containing 1)
- AQP1 (aquaporin 1 (Colton blood group))
- CSTA (cystatin A)
- ATP8B1 (ATPase phospholipid transporting 8B1)
- CD36 (CD36 molecule (CD36 blood group))
- MFAP5 (microfibril associated protein 5)
- CLU (clusterin)
- RARRES2 (retinoic acid receptor responder 2)
- SLC6A8 (solute carrier family 6 member 8)
- CPE (carboxypeptidase E)
- CA11 (carbonic anhydrase 11 (inactive))
- CA2 (carbonic anhydrase 2)
- TCF4 (transcription factor 4)
- RNASE1 (ribonuclease A family member 1, pancreatic)
- CA12 (carbonic anhydrase 12)
- FHL1 (four and a half LIM domains 1)
- CLIC2 (CLIC family member 2)
- ENPP2 (ectonucleotide pyrophosphatase/phosphodiesterase 2)
- THY1 (Thy-1 cell surface antigen)
- ACKR3 (atypical chemokine receptor 3)
- PHACTR2 (phosphatase and actin regulator 2)
- COLEC12 (collectin subfamily member 12)
- PRKCB (protein kinase C beta)
- THBS2 (thrombospondin 2)
- GJA1 (gap junction protein alpha 1)
- WIF1 (Wnt inhibitory factor 1)
- SERPINF1 (serpin family F member 1)
- SLC12A8 (solute carrier family 12 member 8)
- COL5A2 (collagen type V alpha 2 chain)
- COL3A1 (collagen type III alpha 1 chain)
- CREG1 (cellular repressor of E1A stimulated genes 1)
- FBLN1 (fibulin 1)
- PTN (pleiotrophin)
- LDB2 (LIM domain binding 2)
- CYBB (cytochrome b-245 beta chain)
- CDH1 (cadherin 1)
- 1060P11.3
- TTC39A (tetratricopeptide repeat domain 39A)
- RPL37A (ribosomal protein L37a)
- CXCL14 (C-X-C motif chemokine ligand 14)
- ESR1 (estrogen receptor 1)
- HIPK1 (homeodomain interacting protein kinase 1)
- HLA-DQA1 (major histocompatibility complex, class II, DQ alpha 1)
- TPP1 (tripeptidyl peptidase 1)
- LDOC1 (LDOC1 regulator of NFKB signaling)
- GPX3 (glutathione peroxidase 3)
- NPR3 (natriuretic peptide receptor 3)
- IL32 (interleukin 32)
- ECHDC2 (enoyl-CoA hydratase domain containing 2)
- SEL1L3 (SEL1L family member 3)
- SCG2 (secretogranin II)
- CPA3 (carboxypeptidase A3)
- PLAGL1 (PLAG1 like zinc finger 1)
- H1-2 (H1.2 linker histone, cluster member)
- PRSS8 (serine protease 8)
- RAB11FIP1 (RAB11 family interacting protein 1)
- BCL11A (BCL11 transcription factor A)
- LYZ (lysozyme)
- SCNN1A (sodium channel epithelial 1 subunit alpha)
- EIF5A (eukaryotic translation initiation factor 5A)
- IGKC (immunoglobulin kappa constant)
- ISYNA1 (inositol-3-phosphate synthase 1)
- TSPAN7 (tetraspanin 7)
- CD24 (CD24 molecule)
- SLC38A1 (solute carrier family 38 member 1)
- BLNK (B cell linker)
- CHI3L1 (chitinase 3 like 1)
- ADH1B (alcohol dehydrogenase 1B (class I), beta polypeptide)
- GUCY1B1 (guanylate cyclase 1 soluble subunit beta 1)
- GPNMB (glycoprotein nmb)
- FBN2 (fibrillin 2)
- DPT (dermatopontin)
- MXRA7 (matrix remodeling associated 7)
- LOC100505650
- COL6A3 (collagen type VI alpha 3 chain)
- KCNMA1 (potassium calcium-activated channel subfamily M alpha 1)
- DKK3 (dickkopf Wnt signaling pathway inhibitor 3)
- HES1 (hes family bHLH transcription factor 1)
- MLF1 (myeloid leukemia factor 1)
- CRYAB (crystallin alpha B)
- TPD52L1 (TPD52 like 1)
- ITGBL1 (integrin subunit beta like 1)
- SPINT1 (serine peptidase inhibitor, Kunitz type 1)
- COL1A2 (collagen type I alpha 2 chain)
- DCN (decorin)
- F13A1 (coagulation factor XIII A chain)

Decreased expression (21):
- CD55 (CD55 molecule (Cromer blood group))
- CD59 (CD59 molecule (CD59 blood group))
- CYP1B1 (cytochrome P450 family 1 subfamily B member 1)
- DNAJA1 (DnaJ heat shock protein family (Hsp40) member A1)
- FOSL1 (FOS like 1, AP-1 transcription factor subunit)
- G3BP1 (G3BP stress granule assembly factor 1)
- IARS2 (isoleucyl-tRNA synthetase 2, mitochondrial)
- IRS2 (insulin receptor substrate 2)
- KIF20A (kinesin family member 20A)
- KYNU (kynureninase)
- PDHX (pyruvate dehydrogenase complex component X)
- PLK1 (polo like kinase 1)
- PRKCA (protein kinase C alpha)
- S100P (S100 calcium binding protein P)
- TCN1 (transcobalamin 1)
- TIPARP (TCDD inducible poly(ADP-ribose) polymerase)
- TLE1 (TLE family member 1, transcriptional corepressor)
- TOP2A (DNA topoisomerase II alpha)
- TPD52L2 (TPD52 like 2)
- TXNDC9 (thioredoxin domain containing 9)
- VGLL4 (vestigial like family member 4)
